Podoplanin-Expressing Poems Lymphangiogenesis Favour GSE126722 1
Mus musculus, Enrichr library RNAseq Automatic GEO Signatures Mouse

Study: GSE126722
Set type: genes differentially expressed between conditions of a GEO RNA-seq study

Up-regulated or higher (250):
9830107B12RIK, A630001G21Rik, Abca9, Abcd1, Acer3, Acp3, Acvr2a, Adam19, Adgre4, Adgre5, Adora2a, Akap6, Alox15, Ank, Ankrd33b, Arhgap18, Arhgef10l, Arhgef6, Arid5a, Arl5b, Asb2, Asprv1, Atf6, Atg9a, Bahcc1,
Bcl10, Bcl2l11, Birc3, Bmf, Btg2, Cabp4, Cbx4, Ccnl1, Ccr2, Ccr3, Cd177, Cd24a, Cd300ld2, Cd300ld5, Cd4, Cd74, Cd79b, Cd83, Chn2, Chst15, Chst7, Clec4a1, Clec4a2, Clec4a3, Clec4a4,
Clec4b1, Cmtm6, Coq10b, Coq8a, Crlf3, Csf3r, Csgalnact2, Csrnp1, Ctdsp1, Ctdsp2, Ctse, Ctsk, Cwc25, Cyp27a1, Cytip, Dach1, Daglb, Dapp1, Dazap2, Dnajb4, Dusp1, Dusp2, Erlin1, Evi2a, F5,
Fbrs, Fh1, Fnbp1l, Fos, Fosb, Fosl2, Foxn2, G0s2, Gadd45b, Gapt, Gas7, Gata2, Gm10335, GM14548, Gm15931, Gm42674, Gmfg, Gpr132, Gpr65, Gpr82, Grk3, Gstt1, Gtf2ird2, H2-Aa, H2-Ab1,
H2-DMb1, H2-DMb2, H2-Ea, H2-Eb1, Hdc, Herpud1, Hgsnat, Hp, Ids, Ier5, Ifnar1, Ifngr1, Ifrd1, IL1F9, Il1rl1, Il4, Il5ra, Il6ra, Inpp5j, Inpp5k, Ipcef1, Itpkc, Jarid2, Junb, Jund,
Kbtbd11, Kdm6b, Kdm7a, Klf4, Kmo, Lats2, Lilra6, Limd2, Lst1, Mafk, Map3k14, Map3k5, Map3k6, Mat2a, Mboat7, Mefv, Mgll, Mideas, Midn, Mknk1, Mkx, Mob3c, Msl2, Mthfr, Mxd1,
Mxd4, Mylk, Myo1d, Neurl3, Nfatc1, Nfkb2, Nfkbib, Nfkbid, Nfkbie, Ngp, Nop53, Nr4a1, Nuak2, Id3, Orai2, P2rx1, Paf1, Parp8, Pcf11, Pgcka1, Pglyrp1, Pik3cd, Pim1, Pip4k2a, Pip5k1b,
Pira1, Pira13, Pla2g3, Plekhg2, Pmaip1, Ppp1r15a, Ppp1r15b, Pstpip2, Ptafr, Ptpn22, Ptpro, Rab43, Rab44, Rab7b, Rasa3, Rasgrp4, Rela, Relb, Retnlg, Rflnb, Zfp36, Rrad, S100a4, S100a8, S100a9,
Sde2, Sema7a, Serinc5, Serpina10, Serpinb2, Serpinb8, Sgk3, Sh2b3, Sh3bp1, Siglece, Siglecf, Siglecg, Sik1, Slc14a1, Slc16a7, Slc2a3, Slc35b2, Slco4c1, Smad3, Spns2, Spns3, Spon1, St3gal1, St3gal4, Stk17b,
Syngr2, Sytl1, Tesc, Tfip11, Tgif1, Tlr1, Tlr5, Tmem131l, Tmem176a, Tmem176b, Tmem243, Tnfaip3, Tob2, Traf1, Traf5, Ube2f, Unc93b1, Vav2, Vmn2r26, Vps37b, Ypel3, Zfp263, Zfp703, Zfp800, Zfp868

Down-regulated or lower (250):
2510009E07Rik, Abcd3, Ackr3, Acot7, Adam8, Adamts12, Adamts2, Adm, Aebp1, Ahnak2, Ak4, Alcam, Aldoa, Apbb2, Appl2, Arg1, Atp9a, B4galt7, Basp1, Bcl2l1, Bgn, Bnip3, Brca1, Bsg, C1qtnf6,
Ca12, Capg, Ccn2, Ccne1, Cd248, Cd9, Cdc45, Cdk18, Cenpi, Cep170b, Cercam, Cgnl1, Ch25h, Chtf18, Cipc, Clec5a, Cln5, Col12a1, Col1a1, Col1a2, Col3a1, Col5a1, Col5a2, Col5a3, Col6a1,
Col6a2, Col6a3, Col6a6, Coxfa4l3, Cpxm1, Ctsd, Cxcl3, Dbn1, Dcn, Ddah1, Ddx1, Dock4, E2f2, Egln1, Egln3, Eml2, Eno1, Eno1b, Eno2, Epas1, Epb41l3, Epm2a, Ero1a, Fam13a, Fam162a,
Fam20c, Fblim1, Fbln1, Fbln2, Fbn1, Fbn2, Fbxo21, Fbxo22, Fn1, Fndc1, Fnip2, Fstl1, Fth1, Fzd7, Galk1, Gapdh, Garin1a, Gas1, Gbe1, Ggact, Gipr, Glb1, Gm13394, Gm4735, Gm5537,
Gmnn, Golm1, Golt1b, Gpi-ps, Gpi1, Gpnmb, Gpr176, Gtf2ird1, Gsr, Gys1, Hilpda, Hmox1, Cpd, Hyal1, Il7r, Impa2, Impdh1, Iqgap1, Iqgap3, Itpr3, Jade2, Jag1, Kif18b, Kifc1, Klhl3,
Lama4, Lamc1, Ldha, Lgals3, Lhfpl2, Lilrb4a, Lonrf3, Lox, Loxl1, Loxl2, Lrp1, Lrrc15, Lum, Mfap5, Mif, Mmp10, Mmp12, Mmp13, Mmp2, Mmp8, Mpzl1, Mr1, Mrc2, Mrgpre, Msr1,
Mt2, Mthfd1l, Naglu, NAT6, Ncaph, Ndrg1, Nid1, Notch4, Nsl1, Nt5e, Olfml2b, P4ha2, P4hb, Pcnx1, Pcsk5, Pdgfra, Pdlim7, Pdpn, Pf4, Pfkl, Pgam1, Pgd, Pgk1, Pgm2, Pgm2l1,
Pkm, Plat, Plk1, Plp2, Plpp3, Pls3, Plxdc1, Postn, Ppbp, Ppfibp1, Ppic, Prdx1, Prdx6, Prelp, Prmt2, Prrx1, Ptx3, R3hdm1, Rad51ap1, Raet1d, Rarres2, Rassf8, Rcor2, Rgs11, Rhoc,
Rnf126, Rnf128, Rrm2, Rusc2, Sars1, Sccpdh, Serping1, Serpinh1, Sfrp2, Sh3bgrl2, Slc27a1, Slc40a1, Slc43a3, Slc48a1, Slc6a8, Slc7a2, Slit3, Sod3, Sparc, Spdl1, Spry2, Spsb4, Stc2, Sulf1, Svep1,
Syngr1, Tecpr1, Tex2, Thbs2, Thy1, Timm50, Tmeff1, Tnc, Tnfrsf23, Tnfrsf9, Tnxb, Tpi1, Trib3, Tspoap1, Tubb4b, Tubb5, Tusc3, Twsg1, Vdac1, Blm, Rad51, Xtbd1, Zfp532, Zfp618, Zranb3
